BRD-K20526256_HG-14-10-04_HEPG2_24_h_1.11_um
Homo sapiens, Harmonizome dataset LINCS L1000 CMAP Signatures of Differentially Expressed Genes for Small Molecules

Set type: small molecule perturbation
Association: gene-small molecule associations by differential expression of gene following small molecule perturbation
Measurement: gene expression by L1000 assay

Increased expression (47):
- 1060P11.3
- AKR1C3 (aldo-keto reductase family 1 member C3)
- ANG (angiogenin)
- APOA1 (apolipoprotein A1)
- ATP9A (ATPase phospholipid transporting 9A)
- AUTS2 (activator of transcription and developmental regulator AUTS2)
- BCHE (butyrylcholinesterase)
- BDH1 (3-hydroxybutyrate dehydrogenase 1)
- CBS (cystathionine beta-synthase)
- CLDN3 (claudin 3)
- CLEC2B (C-type lectin domain family 2 member B)
- COL11A1 (collagen type XI alpha 1 chain)
- CTSD (cathepsin D)
- DCN (decorin)
- ELF3 (E74 like ETS transcription factor 3)
- ERBB3 (erb-b2 receptor tyrosine kinase 3)
- EVL (Enah/Vasp-like)
- GAS1 (growth arrest specific 1)
- GDPD5 (glycerophosphodiester phosphodiesterase domain containing 5)
- IFI16 (interferon gamma inducible protein 16)
- INSR (insulin receptor)
- ISLR (immunoglobulin superfamily containing leucine rich repeat)
- LDOC1 (LDOC1 regulator of NFKB signaling)
- LMCD1 (LIM and cysteine rich domains 1)
- MBNL2 (muscleblind like splicing regulator 2)
- MMP9 (matrix metallopeptidase 9)
- MTSS1 (MTSS I-BAR domain containing 1)
- MXRA5 (matrix remodeling associated 5)
- MYO1D (myosin ID)
- NNMT (nicotinamide N-methyltransferase)
- OAS1 (2'-5'-oligoadenylate synthetase 1)
- OPTN (optineurin)
- PDLIM5 (PDZ and LIM domain 5)
- PHGDH (phosphoglycerate dehydrogenase)
- RAB40B (RAB40B, member RAS oncogene family)
- RETREG1 (reticulophagy regulator 1)
- RNASE4 (ribonuclease A family member 4)
- SERPINA3 (serpin family A member 3)
- SPON1 (spondin 1)
- TFAP2C (transcription factor AP-2 gamma)
- TNFSF4 (TNF superfamily member 4)
- TOX3 (TOX high mobility group box family member 3)
- TPM2 (tropomyosin 2)
- TRIM2 (tripartite motif containing 2)
- TWIST1 (twist family bHLH transcription factor 1)
- VGLL4 (vestigial like family member 4)
- WFDC2 (WAP four-disulfide core domain 2)

Decreased expression (43):
MAL G0S2 UGCG CDK1 CYP51A1 AZU1 EIF1AY INHBB RNASE3 PLK1 LTF TIMP3 CLC CAV1 ANXA2 SEL1L3 APOBEC3B CLU CCNA2 NRIP3 GPX3 KLK11 TGFBI TYRP1 PLK2
ID3 HPCAL1 DDX3Y SCD CYB5A FABP5 ID1 CST7 KDM5D CADM1 RNASE2 SERPINB2 S100A8 S100A9 SLC47A1 CNDP2 ELANE S100A7
